Organism: Homo sapiens
Source: Enrichr library LINCS L1000 Chem Pert
Set type: genes differentially expressed after treatment with a drug or compound
Resource: https://clue.io/

Up-regulated or higher (161):
CD163, ISG15, COXFA4L2, LHX2, COL6A3, NTAN1, RUNX3, PDGFC, ICAM1, CD74, GADD45A, KCNMA1, CRABP2, TIMP3, TIGAR, MAFF, H2BC5, RNF167, RNASE1, CLU, FABP5, FOLR1, GPM6A, DST, TRDV3,
TLE1, ITGB4, SLCO2B1, GADD45B, EPAS1, TYROBP, MECOM, COL4A5, ARL4C, COL11A1, KLK6, ALDH5A1, WT1, EMX2, TUBB2B, MFAP2, CCL5, IFI27, EPHX1, PTN, TENT5A, VEGFA, ABCG2, IGFBP7, ABCA1,
SP110, H2BC4, HLA-DQA1, PMAIP1, CXADR, CADM1, FILIP1L, AOC1, ZNF91, RGS1, AREG, HCLS1, MOSPD1, JAG1, TMEM45A, CES1, ZMAT3, TIMP1, METRN, TRIB2, MFAP5, AKAP8L, IER5, XCL1, ALOX5AP,
C1QA, GUK1, CCL4, C5AR1, TAGLN, GPNMB, CDKN1A, RAP2C, H1-2, DDB2, MAN1A1, LGALS3BP, PLVAP, RGCC, STAB1, IFI16, MAN2B1, PIK3R3, HSP90B1, PRSS21, RBP1, IGFBP3, TNFRSF21, MIR22HG, GBP1,
PCK1, TPP1, NR2F1, DHRS2, ENPEP, SCNN1A, ENSA, DUSP6, PLTP, LAPTM5, SH3BGRL, THBS1, LOC728855, ASPN, CLEC2B, IGFBP2, BTG3, PAEP, SPON1, IDS, GABARAPL1, MMP19, FABP4, MS4A4A, DEFB1,
DNAJC6, C1QB, TGFB1, CXCL10, YPEL5, ATP2B1, CEMIP2, STC1, GPX3, NPR1, ABCG1, ECM1, S100A2, MMP1, HMGN5, FDXR, PEG10, FCER1G, CLIC5, IFITM1, AMIGO2, ATF3, OSBPL10, LYPD1, PCDH17,
DENND2D, MLLT11, CDH11, TSPAN12, ABCB1, GFOD1, TMBIM6, FOSL1, ENO2, CSRP2, VSIG4

Down-regulated or lower (101):
CCND1 USP22 IMP3 PSMD11 CDK1 H2AX ATP1B1 MPZL1 RDH11 TACC3 USP13 CSGALNACT1 NPY CKS2 PDZRN3 TMEM97 CRYM APP XPOT TAF15 ADRB2 ACACA GPD1L DLK1 DLGAP5
PRC1 LTF HOXC6 TCN1 COL14A1 CEACAM5 GPATCH8 CDCA4 TMPO KDELR3 CEBPA MRPL12 GLOD4 SLC7A1 RFX5 MALL POLE2 DUOX2 B3GNT1 EFEMP1 ICMT MGP AMD1 KIF20A MYC
XBP1 HSPA8 CDC25A SEPHS1 CDC25B KLHL9 LBR MSH6 ADGRG6 KRT7 IMPA2 C1orf116 CENPA APOD CCNF ALDH1A1 CXCL5 ALCAM NCAPH SPDEF NKX3-1 CDC20 MUC5B STEAP1 AKAP1
ELOVL5 ZBTB18 DAG1 ARL6IP1 PLK1 LMNB1 MTUS1 HOMER2 CCNB2 NFIB DEPDC1 ITGA6 EZH2 MKI67 SORBS2 PKIG MYBPC1 CCNA2 PPP3CA UBE2C SHLD2 RPL39L CANT1 PROM1 AKR1B10
SLC6A14

Gene list: LJP006 LNCAP 24H-mitoxantrone-3.33
